CPC006 VCAP 6H-lde225 (nvp-lde225)-10.0
Homo sapiens, Enrichr library LINCS L1000 Chem Pert

Set type: genes differentially expressed after treatment with a drug or compound
Resource: https://clue.io/

Up-regulated or higher (48):
BATF NAXD CBFA2T2 ASB4 CFAP45 APBA1 CLTA CHRDL1 REEP5 CAPG IL16 NOTCH1 HTR3A ARHGAP28 ADRA1A ASPN MSX1 DERA ABL1 NPEPL1 BMP1 KLF3-AS1 ATG12 CR2 SOX11
CIZ1 CCHCR1 REEP4 ADAMTS7 DLGAP4 DLGAP1 CACYBP TBC1D9 CALU ARPC2 CA12 OPRM1 COL4A3 ARID4B CEP76 ATP6V0E1 CDC42EP4 CEP290 DSG2 SKIC2 CDC40 ARIH1 RRP1B

Down-regulated or lower (25):
ENC1, BHMT2, CNOT4, ANO10, FOLH1, ELAVL2, PATZ1, DPY19L2P2, ZNF10, PPP1R12B, DDX5, CASKIN2, GP9, TRAM2, GFI1B, KNOP1, EHD1, RAB3GAP2, WWC2, HROB, CDC27, STX4, CENPN, ATF7IP, ASGR2
